Gene list: Lactate glutamine glucose properties immunometabolism, PMC6977534 (Table1)
Species: Homo sapiens
Database: Enrichr library Table Mining of CRISPR Studies
Study: PMC6977534
Set type: hits from tables of published CRISPR screens

Genes (13):
SLC16A3, SLC7A11, SLC38A2, SLC1A3, SLC2A3, SLC38A1, SLC1A5, SLC16A1, SLC2A1, SLC1A2, SLC2A4, SLC5A12, SLC2A6
